Set: PHKA1
Species: Homo sapiens
Database: Enrichr library LINCS L1000 CRISPR KO Consensus Sigs
Set type: genes differentially expressed after knockdown, knockout, mutation or overexpression of the named gene
Resource: https://maayanlab.cloud/sigcom-lincs/#/Download

Up-regulated or higher (245):
CD40, NDN, PLAAT3, ALDOB, SRSF4, AKR1C1, CRELD2, ARL6IP1, KIF5B, ISYNA1, BRD1, SH3BP4, HSPA2, C2CD2, ATF3, MFAP5, SOCS2, NEO1, PHLDA1, EPHA3, GNA11, MEX3D, EXT1, FOSB, DUSP3,
CTSZ, NBPF10, SLCO3A1, ZFHX3, HMGN3, CA2, TMEM184B, ELOB, POLR1D, SUPV3L1, AKR1B10, PTP4A1, TYMP, SLIT2, PID1, ACKR3, DHDDS, ADRA2A, FGFR3, GLG1, AUTS2, MGST2, CD58, SSX1, PTTG1IP,
AGRN, AP1S1, PENK, CENPE, PLAC8, GALE, COL15A1, SPEN, ARID1A, DHRS2, MMP8, WDR26, BAG3, PPP2R5A, LCN2, MSRA, ABCF1, AOPEP, PMM2, TPPP3, FKBP11, PPP3R1, RGS1, SLPI, CEBPB,
HSPG2, PLCB3, ERBB2, LPCAT4, GOT1, ADIRF, MMD, MAGEA12, ANO1, PLXNB2, KLF2, ROBO1, PRKAR2B, TMEM176B, PPP1R15A, PAM16, GATM, REC8, COG2, KHDRBS3, AHNAK, PDE4A, PIEZO1, TNFSF9, ARGLU1,
SLC30A1, MEST, RYBP, CD69, TST, TSPO, MOK, KLF6, AKR1C2, PLXNC1, SERPINB2, MYH9, ADGRE5, MAGEA3, CRIP1, TNNT1, GOLGA8A, TP53BP1, IGFBP2, CDK2AP1, ZCCHC14, S100P, SPTAN1, SNAI2, EPHX1,
CGRRF1, PAK1, KRT13, HSPA1A, RNF19B, TIMP3, HNRNPA0, FXYD5, CPA3, MID1, BAMBI, PLPP1, GATAD2A, PLCL2, CLEC3B, ZBTB7A, MAGEA6, RPL26L1, TFPI, ANKRD11, PSCA, DACT1, NPY1R, PAPSS1, BRD4,
ADAT1, GABRP, PXDC1, PWP1, CXCL5, SRRM2, PLXNA2, ANKRD27, SMAD7, JCAD, CXCR4, BAX, DDX21, NME3, VWF, KLF5, KCNG1, CCL20, ACTN4, TNFRSF11B, IFI27, VASH1, KRAS, EFNB2, DYNC1H1,
ARHGAP32, SCO2, TAF15, HSPH1, BTG3, LMO4, KLF4, FKBP1B, JARID2, UBR4, KRT19, MAOA, ASNS, TMEM158, GABRE, GPR183, MINK1, EREG, SEC16A, CASP2, PCK1, CAST, SERPING1, CEMIP, CRISP3,
AMIGO2, GNA15, EMP1, TCN1, ADGRG6, BANP, FIS1, CDK11A, RBP4, PEG10, PLBD1, PFKFB3, LEPR, HP, RAB5C, JAG1, SCRG1, GAPDH, EMX2, POLR2A, SERPINE2, COL6A2, OLFM4, EML3, ANXA3,
HIPK1, OLFML2B, CLDN10, HSPA6, KIF20A, TUBB2A, KPNA6, IL1R1, UFD1, TMEM176A, F13A1, TSC22D2, CLEC11A, PLK2, PODXL, EIF5B, ITGA7, MSX1, MAN2A1, HIRA

Down-regulated or lower (247):
PCOLCE, RBP1, PTHLH, MYBPC1, ME2, LYZ, GPNMB, MMP1, RNF128, ACTG2, POSTN, GYPC, HBB, ARPC1B, NDFIP1, RETREG1, EDNRA, ACOX2, HOPX, UBR7, SH3BGRL, RHOBTB3, CALML3, SFTPC, RRM1,
RAB25, NEBL, CHGB, PLD3, TRIM38, NME4, ITGB2, S100A8, S100A9, APOD, EPHB2, FGB, FAR2, RAB11FIP1, GPRC5A, MPP1, GBE1, PIP, TSPAN3, PRPF4, ERO1A, NIPSNAP2, HLA-DPB1, IPO7, SEMA3C,
TIA1, OAT, SC5D, RNASET2, PCYOX1, PRDX4, HACD1, NELFCD, BLCAP, CARTPT, GRB7, GATA3, RET, PDLIM3, NONO, DEGS1, ZNF185, ESR1, SCGB2A2, AKAP12, IFIT1, PTN, ANXA6, NKX2-1, UCP2,
SCGB1D2, CALML5, SCUBE2, PHKA1, SPARC, TCTA, AQP3, ALDH1A3, HSDL2, SFTPB, FABP7, RSAD2, OSMR, SCG2, PUDP, ZNF395, LACTB2, IMPDH2, COLEC12, CADM1, RBM38, SLC2A5, CTSH, SERPINF1, KRT1,
CCNG1, SYT1, PDE4D, SQOR, S100A7, FSD1, EYA1, SORBS3, RBBP8, ABCB7, CLEC2B, SUCLG2, ACSF2, RAD54B, TPD52, PSAP, AHCYL2, KLHL9, SMS, ASCL1, HLA-DRA, KRT5, DCN, GAL, SLC1A1,
GINS1, KRT2, NPTX2, NVL, DNTT, EFR3A, LMO3, ALDH5A1, TK1, RGS4, GNMT, RAB4A, UBE2G2, TSHR, PVALB, CD177, SVIL, ADA, IKBKE, APLP2, LRP4, EPCAM, KCNJ16, SFTPA2, IGSF3,
SLC19A1, QDPR, DLG5, IL6R, DSG1, MAGT1, PGC, PRPS2, EAPP, NDRG1, TWIST1, ALOX15B, NINJ1, SMPDL3A, UCHL1, DLK1, CXCL14, GAS2, SP100, CRTAP, IRF8, SLC38A1, SGCB, CTSS, CALU,
STC2, COL4A3, ACAT1, PCCB, COL4A5, RNF114, IL13RA2, AKR7A2, SYBU, APPL1, CCDC92, CNPY3, MOAP1, ABLIM1, TMEM106B, F2R, TOR1AIP1, ISG20, IDH2, DMTF1, BTG2, CYP4B1, TNFSF10, LGALS3BP, NTRK2,
PDCD4, CYP2A6, SERPINI1, ALCAM, LAMP3, CTSC, KCTD3, RGS13, AKAP8, GRB2, TMEM45A, MT1H, FBP1, APOC1, SASH3, TP53, DENND3, LIG1, BCHE, GNG4, CDK4, KRT15, GSPT2, PDK3, ABCG1,
PCDH9, IFIT5, CD1B, C5AR1, NME1, RBM3, FZD7, TOP1, NRIP3, POLA1, LPAR1, COL5A2, CHST15, CBFA2T2, MARCO, OAS1, SFTPD, LIPG, SNCA, TSPAN6, CYTL1, CANX
